# AA-19-SX47_10uM

Organism: Homo sapiens
Source: Harmonizome dataset NIBR DRUG-seq U2OS MoA Box Gene Expression Profiles
Set type: drug perturbation
Association: gene-drug perturbation associations by differential expression of gene following drug perturbation
Measurement: gene expression by RNA-seq

Dose=10uM, 2-(3,4-Dichlorophenyl)-1-[2-(1-pyrrolidinylmethyl)-1-piperidinyl]ethanone, OPRK1 agonist targeting OPRK1 (Novartis, 5244802)

Increased expression (1):
BUD31

Link: https://pubchem.ncbi.nlm.nih.gov/compound/5244802
